Organism: Homo sapiens
Source: Enrichr library LINCS L1000 Chem Pert
Set type: genes differentially expressed after treatment with a drug or compound
Resource: https://clue.io/

Up-regulated or higher (31):
PAFAH1B3, AP2S1, FOXN1, DDIT4, P2RY2, ARL4A, CACYBP, B4GALT1, UBE2C, OGFOD2, NR1H2, P2RY14, RBCK1, IDH3A, LHCGR, ALOX5AP, CDK16, FOXC2, ATP2B2, ANKRA2, DTNB, DDB2, ELAVL2, ENC1, CAPG,
TACC2, ABCE1, ITCH, CIZ1, ACBD3, SERPINA6

Down-regulated or lower (32):
AK2, FDFT1, CD24, EPN1, DCUN1D4, CAPN10, ATP2C1, HROB, MAVS, ATP5MJ, IL17RC, ARID1A, HSPH1, GCAT, ATXN7L1, RAC2, PIP4K2B, GPATCH3, CEP72, LARP1, MELK, BLK, FGFR2, HFE, ATP2A3,
EBP, FOXF1, ART4, APPBP2, PTPN1, GAPVD1, MYO10

Set: CPC006 A375 6H-BRD-K31342827-12.12
